Organism: Homo sapiens
Source: Enrichr library Sciplex Drug Perturbation Signatures 2025
Set type: genes differentially expressed after treatment with a drug or compound
Resource: https://jaspar.elixir.no/

Up-regulated or higher (500):
AAGAB, AATF, ABCB10, ACTR3, ADGRG6, ADNP, AEBP2, AGO3, AKAP10, AKAP12, ALCAM, ALDH3A1, ANKFY1, ANKS1A, ANKS1B, ANXA1, ANXA2, AP1S3, APBA2, ARHGAP21, ARHGEF7, ARID1B, ASAP1, ASPM, ATF7IP2,
ATG7, ATG9A, ATIC, ATL3, ATP2A2, ATRAID, ATRX, ATXN1, ATXN7L1, B4GALT6, BASP1, BCAP31, BICD2, BLTP2, BORCS5, BRAF, BRCA1, BRI3BP, BSG, C1S, C2CD3, C5, CACNA2D1, CADM1, CALM1,
CALR, CALU, CAMK1D, CAMKK2, CAMKMT, CBR4, CBX1, CCDC138, CCDC66, CCDC88A, CDC27, CDC42EP4, CEACAM6, CEMIP2, CENPF, CENPP, CEP128, CEP83, CEP89, CEP95, CHD3, CHD7, CHD9, CHMP4B, CHSY1,
CKAP5, CLASP1, CLASP2, CLDN1, CLOCK, CLTA, CLU, CMTM8, CNKSR3, CNOT2, COL5A2, COPB1, CORO1C, CREB1, CRIM1, CRTC3, CRYZ, CSNK2A2, CTCF, CTNNA1, CUEDC1, CUL3, CYP2S1, DARS1, DCAF6,
DCBLD2, DCTN2, DCTN4, DDOST, DDX6, DENND1A, DENND5B, DHDDS, DHX15, DHX36, DIAPH1, DIPK1A, DIS3L2, DNA2, DNAJC1, DNM2, DNMT1, DOCK4, DOCK5, DPP8, DPY19L1, DPYSL2, DST, DSTN, DSTYK,
DTX2, DUS2, EDEM2, EEF1A1, EGLN1, EIF2S3, EIF6, EMC3, ERBB2, ERC1, ERCC6L2, ERGIC2, ERMP1, ETFA, EVL, EXOC2, FADS2, FAM13A, FANCA, FANCD2, FANCI, FAT1, FBXW7, FEM1B, FKBP1A,
FKBP9, FLNA, FLNB, FMN1, FRMD5, FTH1, FUBP1, GALK2, GALNT10, GAN, GAPDH, GINS4, GIT2, GLB1, GLIS3, GMDS, GNAI3, GNPDA1, GOT2, GPATCH2L, GPS1, GRIN2D, GSTP1, GTF2H3, GTF2IRD1,
H1-3, HACD3, HARS1, HDAC8, HECTD4, HELZ, HIBCH, HMGB1, HMMR, HNRNPA2B1, HOMER2, HOOK3, HPGD, HSP90AA1, HSP90B1, HUWE1, IFT54, IL4R, INAVA, INTS10, IRAK1, ITPA, ITPR2, JPT1, KDM3B,
KDM5A, KIAA1671, KIF14, KIF18B, KLHL15, KNTC1, KPNB1, KRT18, KRT7, KRT8, KYAT1, LACTB2, LARP1B, LBR, LDLR, LGALS12, LHFPL2, LIN52, LIN54, LMAN2, LMNA, LMO7, LNPEP, LONP2, LPP,
LRRFIP2, MAD1L1, MAGED1, MAML2, MAP3K20, MAP3K5, MAP7, MAPKAPK2, MARCHF6, MARCHF7, MBD5, MBNL1, MCFD2, MCPH1, MED13L, MEGF9, MEIS2, METAP2, METTL15, MGST1, MIER1, MLEC, MPDU1, MPHOSPH9, MRPL24,
MRPL41, MRTFA, MRTFB, MSI2, MTDH, MTHFD1L, MTMR12, MUSK, MYO10, MYO18A, MYO1E, MZT2B, NAA25, NAMPT, NCAPD2, NCAPD3, NCKAP1, NCOA3, NCOR2, NEB, NFATC3, NFE2L1, NIPA1, NME1, NPAS2,
NPTN, NQO2, NR3C1, NRDC, NRF1, NSD2, NSRP1, NUCB1, NUP54, P3H4, PABPC1, PAFAH1B1, PARD3, PARN, PCGF3, PCM1, PDE10A, PDE3A, PDE4B, PDE7B, PDIA4, PFKFB3, PFKP, PHACTR4, PHF14,
PIR, PKM, PKN1, PLCE1, PLD5, PLEKHA5, PLEKHA6, PLEKHB2, PLOD1, PLOD2, PLS3, POLK, POLR1A, POLR2E, POLR2L, POTEF, PPARG, PPP2R5E, PRKAR2A, PRKCA, PRR11, PRRC2C, PSMB7, PSMF1, PTGES3,
PTK2, PTPN1, PTPN6, PTTG1IP, PUM1, PUM2, QSER1, RAB7A, RABL6, RBFOX3, RBL1, RBM26, RBMX, RCC1, RCOR3, RFWD3, RHBDD3, RHOBTB3, RHOT1, RICTOR, RITA1, RNASE12, RNASEK, RNF103-CHMP3, RNF169,
RNF38, RNPEP, RNPEPL1, ROBO1, ROCK1, RPL12, RPL13A, RPL19, RPL23, RPL29, RPL3, RPL31, RPL37, RPL39, RPL4, RPL7A, RPLP0, RPLP1, RPLP2, RPN2, RPS12, RPS18, RPS19, RPS21, RPS7,
RRP36, RSF1, RTF1, RUSC2, S100A4, SANBR, SAP30BP, SBNO2, SCAF1, SCAPER, SCD, SCFD2, SDC1, SEL1L, SEMA3A, SERBP1, SETX, SF3B2, SFTPA2, SFXN5, SGO2, SIKE1, SIPA1L1, SIPA1L3, SKIL,
SLC12A2, SLC25A1, SLX4IP, SMAD3, SMARCC2, SMC4, SMIM44, SMURF2, SMYD3, SNX24, SPAG9, SPTBN1, SRC, SRRM2, SSR1, STK24, STX8, SUMF2, SYAP1, SYNE2, SYT1, TAF1, TANGO6, TAX1BP1, TBC1D22A,
TBX18, TCF12, TEAD1, TENM1, TGOLN2, TIMD4, TK1, TKT, TLN1, TMBIM4, TMBIM6, TMC5, TMEM135, TMEM156, TMEM168, TNPO2, TNRC6B, TNS3, TOP6BL, TOPBP1, TPD52, TPR, TPX2, TRAM1, TSC2,
TSEN2, TSR1, TTC7A, TUBA1B, TUBGCP5, TUFM, TXNDC12, TXNRD1, UBAP1, UBE2H, UBE2K, UBE2R2, UBE4B, UBL4A, ULK4, UQCRC2, UTP20, UTP4, VCAN, VCL, VHL, VKORC1L1, VMP1, VPS35, VPS72,
WAC, WASL, WDR73, WDR76, WNK1, WWOX, WWP2, WWTR1, YLPM1, YTHDF3, YWHAB, YWHAG, ZBTB20, ZC3H8, ZC3HAV1, ZEB1, ZNF106, ZNF142, ZNF235, ZNF367, ZNF592, ZNF609, ZNF680, ZSWIM6, ZZZ3

Down-regulated or lower (500):
ABCC3, ABCC4, ABI2, ABTB2, ABTB3, ACBD3, ACOX1, ACTN1, ACYP2, ADAM9, ADCY9, ADGRL2, AFAP1, AHI1, AKAP11, AKAP13, AKAP9, AKR1B10, AKR1C1, AKR1C2, AKT3, ALDH3A2, ALKBH5, ANK3, ANKH,
ANKMY1, ANKRD17, ANKRD27, ANKRD28, ANTXR1, ANXA11, ANXA4, APBB2, APP, ARFGEF1, ARHGAP12, ARHGAP26, ARHGEF28, ARID2, ARIH1, ASCC3, ASH1L, ATOSA, ATP10A, ATRN, AUTS2, B4GALT1, BAIAP2L1, BAZ1A, BAZ1B,
BBX, BCAR3, BCAS1, BCAS3, BCLAF1, BICC1, BICRAL, BIRC6, BMPR1B, BPTF, BRD4, BTBD7, CABLES1, CACNA1D, CADM2, CALCOCO2, CAPNS1, CATSPERB, CCDC12, CCDC91, CCNI, CCT3, CCT4, CCT5, CD46,
CD81, CDC123, CDK12, CEBPZ, CFLAR, CHD8, CHGB, CHPT1, CLIC4, CLIP4, CLMN, CLPTM1, CNDP2, CNTN1, CNTNAP3B, COP1, COPE, COPS3, COX6C, CP, CPEB4, CPLANE1, CPLX2, CPNE8, CREBBP,
CRK, CRTAC1, CSTPP1, CTBP2, CUX1, CYB5B, CYP24A1, DGKH, DHX57, DHX9, DMXL2, DNAJC22, DSPP, DUSP4, DYNC1LI2, DYRK1A, EFNA5, EGFR, EHBP1, EHMT1, EIF2AK1, EIF2AK2, EIF3B, EIF3L, ELF2,
ELF3, EML4, ERCC1, ERRFI1, ETHE1, EVA1C, EYA3, EZR, FAF1, FAM120B, FAM13B, FBXL17, FBXL20, FBXO34, FCHSD2, FGD6, FHIT, FILIP1, FN1, FNDC3B, FOCAD, FOXP1, FRMD3, FRYL, FSTL4,
FTO, FYCO1, GALM, GBE1, GCC2, GCLM, GFPT1, GIPC1, GLS2, GOLGA4, GOLM1, GOLPH3, GOLPH3L, GOSR1, GPATCH8, GPCPD1, GPRIN3, GRAMD1B, GRB14, GSPT1, HDAC9, HEATR5A, HEATR5B, HERC2, HGD,
HIF1A, HIP1, HIPK2, HIPK3, HIVEP2, HLTF, HMGCS1, HNRNPC, HSPG2, IDE, IFNGR2, IFT88, IGSF1, ILRUN, IMMT, INPP4B, IQSEC2, ISG20L2, ITFG1, ITFG2, ITGA3, ITGB1, ITGB5, ITPK1, JUP,
KATNBL1, KDM2A, KDM5B, KIF13B, KIF3C, KLF13, KLHL42, KMT2A, KMT5B, KPNA4, KYNU, LAMB1, LARGE1, LCORL, LINGO2, LIPH, LNX1, LPGAT1, LRMDA, LRP12, LRP6, LRRFIP1, LSM14A, MACROD2, MAGI3,
MALT1, MAML3, MAP3K3, MBOAT7, MDM2, MED29, MELTF, METTL8, MFHAS1, MIA2, MIB1, MICAL2, MICU1, MINDY2, MKLN1, MMD, MMP7, MON2, MORF4L1, MSH2, MTUS1, MUC13, MUC5B, MYADM, MYCBP2,
MYO19, MYO1D, MYO6, MYO9A, NCOA1, NCOR1, NDC1, NEDD4, NEDD4L, NEDD9, NFATC2IP, NFE2L2, NFIB, NOL10, NOL11, NOSTRIN, NQO1, NR2C1, NR4A2, NRG1, NSMAF, NSMCE4A, NTN4, OGA, OGFOD1,
OLA1, OPHN1, PACS1, PAK4, PALLD, PAN3, PANK2, PARD3B, PARP4, PATJ, PCDHB16, PCED1B, PCF11, PCMTD1, PDE4D, PDE8A, PDIA6, PER2, PEX14, PGK1, PHF21A, PHGDH, PHKA1, PIP4K2A, PLCB4,
PLEKHA7, PLPP1, PM20D1, PON2, PPIG, PPP1R12B, PPP1R13B, PPP2CB, PRG2, PRICKLE2, PRKAG2, PRKCSH, PRKCZ, PRKD3, PRKDC, PRRC2B, PRSS23, PSD3, PSEN1, PSMD1, PSMD12, PSME4, PTPN13, PTPRA, PTPRF,
PTPRK, PTPRM, PTRH2, PUS7, PVR, R3HDM2, RABEP1, RABGAP1, RABGAP1L, RAPH1, RARRES1, RASA2, RASSF3, RBBP8, RBFOX2, RBL2, RBM33, RBM6, RBPMS, RCOR1, RERE, REV1, RFX7, RHOF, RHPN2,
RILPL1, RNASE1, RNF130, RNF145, RNF149, RNF19A, RNF216, ROCK2, RORA, RPL27A, RPL32, RPL37A, RPS20, RPS6KA3, RPS8, RRAS2, RRBP1, RREB1, RRP12, RSRC1, SAMD4B, SARS2, SCAI, SCN9A, SEC11A,
SENP5, SERINC5, SESTD1, SETBP1, SETDB1, SFPQ, SFSWAP, SGPP1, SH3PXD2B, SH3RF1, SH3RF2, SHLD1, SHLD2, SHTN1, SIK3, SIN3A, SLC20A2, SLC22A3, SLC23A1, SLC27A2, SLC35F3, SLC38A1, SLC38A2, SLC39A11, SLC39A14,
SLCO3A1, SMAD2, SNX27, SNX5, SOS1, SPIRE1, SPOP, SQSTM1, SRPK1, SRPK2, SRSF11, SRSF7, SSH2, STAT3, STK32B, STRBP, STT3B, STX5, SYNJ2, TAC4, TACC2, TANC1, TANC2, TATDN1, TBC1D14,
TBC1D15, TBC1D5, TBC1D8, TBK1, TBL1X, TC2N, TCEA1, TCF25, TFDP2, TFPI, THADA, THOC2, THRB, THSD4, THSD7A, TIMELESS, TJP1, TLK1, TM4SF1, TM4SF20, TMED8, TMEM222, TMEM245, TMTC2, TNFAIP1,
TNFRSF10B, TNFRSF1A, TNKS, TPD52L1, TPM4, TRERF1, TRIM56, TRIO, TRPC1, TRPC4AP, TSC22D1, TSG101, TTC7B, TTLL10, TTLL6, TXLNG, TXN2, UBA2, UBAP2, UBB, UBE2I, UBR2, UCHL1, UCK2, USP22,
USP36, VEZF1, VGLL4, VIM, VPS13C, VPS41, VPS54, VPS8, WAPL, WDR20, WDR26, WDR33, WDR43, WIPF1, WTAP, WWC1, XRCC5, YIPF4, YWHAQ, ZMAT4, ZMYM2, ZMYM4, ZNF33A, ZNRF1, ZSWIM5

Set: A549 TMP195 10NM 24H
